Organism: Homo sapiens
Source: Harmonizome dataset DeepCoverMOA Drug Mechanisms of Action
Set type: drug perturbation
Association: gene-small molecule associations by differential expression of gene following small molecule perturbation
Measurement: protein expression by mass spectrometry

High expression (100):
HMGCR, HMGCS1, FDFT1, SQLE, PAH, IDI1, MSMO1, APOB, SCD, PCSK9, ABHD2, SC5D, ACSS2, HSD17B7, MVK, CYP51A1, SERPING1, ACAT2, DHCR7, RNF145, LDLR, LSS, FDPS, DHCR24, MVD,
SLC38A2, HMOX1, NEU1, LPIN1, ABHD3, TM7SF2, ERG28, RAB40C, DBI, TACSTD2, FADS1, NSDHL, ARHGEF28, PPARD, SARAF, NRP1, FASN, TMEM97, PFKFB4, RTN4R, MCL1, PANK3, ALDOC, AGPAT4, ACLY,
ATP6V1F, GNE, SERPINB8, GID8, REEP1, S100A14, APOE, PEG10, SREBF2, MICB, STXBP1, MICA, ZKSCAN4, GGPS1, TTLL4, PCYT2, NDFIP2, POLR2M, ACACA, UQCC6, SCNN1A, TMSB10, PRXL2A, SLC41A3, LTN1,
LRP8, AREG, DPY30, POMP, MID1IP1, ACACB, TIMM8B, TMEM41B, TNFRSF12A, SPRY4, CORO2B, LIPH, MERTK, RDH11, HSH2D, TOMM5, SRD5A3, BAG4, TMEM59, TDRKH, GON7, ACSL1, F10, TMEM200A, ADGRG1

Low expression (97):
- MYH3 (myosin heavy chain 3)
- ALPK3 (alpha kinase 3)
- SYN2 (synapsin II)
- KMT2B (lysine methyltransferase 2B)
- MYH6 (myosin heavy chain 6)
- KSR2 (kinase suppressor of ras 2)
- TAFAZZIN (tafazzin, phospholipid-lysophospholipid transacylase)
- MYH7B (myosin heavy chain 7B)
- ADIPOR1 (adiponectin receptor 1)
- AKAP6 (A-kinase anchoring protein 6)
- COA6 (cytochrome c oxidase assembly factor 6)
- ASAH1 (N-acylsphingosine amidohydrolase 1)
- AZGP1 (alpha-2-glycoprotein 1, zinc-binding)
- MYH4 (myosin heavy chain 4)
- RGN (regucalcin)
- ENO1 (enolase 1)
- ACTN2 (actinin alpha 2)
- CLN5 (CLN5 lysosomal BMP synthase)
- ATXN1L (ataxin 1 like)
- FBXO44 (F-box protein 44)
- TSPAN31 (tetraspanin 31)
- NAAA (N-acylethanolamine acid amidase)
- SDF4 (stromal cell derived factor 4)
- HRH1 (histamine receptor H1)
- DHRS3 (dehydrogenase/reductase 3)
- TMEM67 (transmembrane protein 67)
- C1orf52 (chromosome 1 open reading frame 52)
- HDAC5 (histone deacetylase 5)
- CD2BP2 (CD2 cytoplasmic tail binding protein 2)
- RNF220 (ring finger protein 220)
- CYBA (cytochrome b-245 alpha chain)
- NUDT6 (nudix hydrolase 6)
- SERF2 (small EDRK-rich factor 2)
- TFAP4 (transcription factor AP-4)
- ARMCX5 (armadillo repeat containing X-linked 5)
- MAX (MYC associated transcriptional regulator X)
- EFCAB14 (EF-hand calcium binding domain 14)
- SS18L1 (SS18L1 subunit of BAF chromatin remodeling complex)
- POLR1H (RNA polymerase I subunit H)
- TACC3 (transforming acidic coiled-coil containing protein 3)
- ZYX (zyxin)
- TOP1MT (DNA topoisomerase I mitochondrial)
- PPT1 (palmitoyl-protein thioesterase 1)
- CDCA3 (cell division cycle associated 3)
- DNAH12 (dynein axonemal heavy chain 12)
- SRSF9 (serine and arginine rich splicing factor 9)
- TIPIN (TIMELESS interacting protein)
- GPRASP2 (G protein-coupled receptor associated sorting protein 2)
- RCN1 (reticulocalbin 1)
- PPIE (peptidylprolyl isomerase E)
- PDLIM1 (PDZ and LIM domain 1)
- JPT2 (Jupiter microtubule associated homolog 2)
- PTGES (prostaglandin E synthase)
- TRIM14 (tripartite motif containing 14)
- TEDC2 (tubulin epsilon and delta complex 2)
- ZNF239 (zinc finger protein 239)
- PRMT2IP (PRMT2 interacting protein)
- MTERF3 (mitochondrial transcription termination factor 3)
- CEP63 (centrosomal protein 63)
- FBRSL1 (fibrosin like 1)
- ELK1 (ETS transcription factor ELK1)
- EPB41L1 (erythrocyte membrane protein band 4.1 like 1)
- WTAP (WT1 associated protein)
- FKBPL (FKBP prolyl isomerase like)
- FXR1 (FMR1 autosomal homolog 1)
- BLOC1S3 (biogenesis of lysosomal organelles complex 1 subunit 3)
- MYLK (myosin light chain kinase)
- PWWP3A (PWWP domain containing 3A, DNA repair factor)
- ACD (ACD shelterin complex subunit and telomerase recruitment factor)
- CRTC3 (CREB regulated transcription coactivator 3)
- SUMF2 (sulfatase modifying factor 2)
- FUBP1 (far upstream element binding protein 1)
- TRIP11 (thyroid hormone receptor interactor 11)
- ZNF367 (zinc finger protein 367)
- PNPO (pyridoxamine 5'-phosphate oxidase)
- BCL3 (BCL3 transcription coactivator)
- MED4 (mediator complex subunit 4)
- ZNF672 (zinc finger protein 672)
- DUSP7 (dual specificity phosphatase 7)
- NOPCHAP1 (NOP protein chaperone 1)
- AADAT (aminoadipate aminotransferase)
- TECPR2 (tectonin beta-propeller repeat containing 2)
- ADGRE2 (adhesion G protein-coupled receptor E2)
- TBCA (tubulin folding cofactor A)
- LMAN2 (lectin, mannose binding 2)
- ACE (angiotensin I converting enzyme)
- CMC4 (C-X9-C motif containing 4)
- PRDX4 (peroxiredoxin 4)
- MT2A (metallothionein 2A)
- RETREG1 (reticulophagy regulator 1)
- ODC1 (ornithine decarboxylase 1)
- BAG3 (BAG cochaperone 3)
- MCEE (methylmalonyl-CoA epimerase)
- CALU (calumenin)
- IGFBP2 (insulin like growth factor binding protein 2)
- CRYBG2 (crystallin beta-gamma domain containing 2)
- GPRC5C (G protein-coupled receptor class C group 5 member C)

Set: Ro 48-8071
Link: https://pubchem.ncbi.nlm.nih.gov/compound/1949
